Set: Triclabendazole
Species: Homo sapiens
Database: Harmonizome dataset DeepCoverMOA Drug Mechanisms of Action
Link: https://pubchem.ncbi.nlm.nih.gov/compound/50248
Set type: drug perturbation
Association: gene-small molecule associations by differential expression of gene following small molecule perturbation
Measurement: protein expression by mass spectrometry

High expression (100):
MYH7, MYH1, ATP2A1, PYGM, MYL3, COL1A2, CKMT2, CA3, MYOM2, MYH3, TNNI2, TPM1, MYL11, MYH2, CCDC150, TNNC2, MYH6, MYBPC2, IQCB1, NEB, ZNF483, IL13RA1, MYH8, CCNF, ACTN2,
ACTN3, NCOA1, DHRS3, CKM, EPHA4, PDP2, BCL2L12, KMT5B, BCOR, NRIP1, HIPK3, CHPF, NAPEPLD, PPP2R3A, NFE2L2, TTC31, TSPAN33, SCLT1, ETV6, PRELID3B, MIB2, ANKRD36, OBSL1, TYW2, ZNF778,
NFE2L1, AKNA, TMEM135, TMEM248, TINAGL1, TMEM98, MYBPC1, ZBTB43, NOP10, CTSH, ALPK3, RABEP2, ZNF566, ZNF740, RNF111, BBS1, ZNF691, GATD1, EFCAB7, BRF2, ZBTB39, FEM1A, TTN, GFOD2, B3GALNT2,
CCPG1, FKBP1A, HAS3, SLC10A4, COA6, RXYLT1, CCDC138, KLK6, ARHGEF35, B2M, MISP3, TPM2, AMOT, ATP8B1, SLX4, MEST, GDF15, ZSCAN25, CECR2, ZNF3, SLC20A1, PFDN1, CXXC5, SPEG, VHL

Low expression (100):
TMX2 PREX1 TMEM63A POF1B ERICH5 DOHH IFI35 NUS1 FADS3 RAB40C ELMO1 SAXO6 KIAA0513 SLC2A3 DHDDS CSNK1G2 RNF181 COA5 JUN F13A1 PLEC ENO1 RAB27B ELF4 APOE
SLC35B3 SAYSD1 LRRK1 LIX1L ATF3 C19orf25 COL11A1 MCL1 CBX7 PITX2 ALK MT1F TUBD1 TIMM8A LIPT2 PTPRF MED8 CHST7 PDCD4 SNPH YAP1 TPCN1 NR4A2 PLA2G6 OGG1
ZSWIM7 STEAP2 IRF9 TNFAIP1 ZNF219 FITM2 C4BPA GRID1 HIF1A BTBD7 TOR4A SULT1C2 TACSTD2 UNC13D SESN2 PACSIN1 RPL26 SYNPO PCMTD1 ABHD3 DAAM1 FGFR4 CKS2 RASSF8 S100A10
PPFIBP1 USP18 FDFT1 GRB14 RNF145 BTN2A1 MKS1 OGFOD2 UROS NUCB2 DES NIPA1 TMEM59 ABHD2 HNRNPK CYBC1 LPIN1 BAG1 ALS2CL BLOC1S2 NRXN3 KAT5 ECHDC3 KNTC1 EEPD1
